Gene set: Pregnacy-Induced Regulation Islet Proteins GSE75074 1
Species: Mus musculus
Database: Enrichr library RNAseq Automatic GEO Signatures Mouse
Study: GSE75074
Set type: genes differentially expressed between conditions of a GEO RNA-seq study

Up-regulated or higher (250):
1700102P08Rik, Aard, Aars2, Aatk, Abca2, Adam15, Adarb1, Add2, Agap2, Ahsa2, Amotl2, Ampd2, Ano6, Apba3, Apof, Arhgap6, Arl4d, Asic2, Astn1, Tat, Atp2b4, B3gat1, Bambi, BC021891, Bicra,
Btg1, C2cd4b, Cacna1c, Cacna1h, Cacna2d2, Camta1, Carmil3, Castor2, Ccdc117, Ccdc97, Cct3, Chd5, Chordc1, Cib3, Ciroz, Cntnap2, Col11a2, Col16a1, Col27a1, Crhr1, Cryba2, Crybb1, Csmd2, Ctnnal1, Dact1,
Dapl1, Dcdc2a, Ddit4, Dedd2, Dip2b, Dnaja1, Dnajb2, Dock9, Dok3, Ears2, Ednra, Eef1a2, Ercc2, Exog, Fbrs, Fbxl19, Fer1l5, Fgfr1, Fh1, Fkbp4, Flywch1, Fpgt, Fras1, Rgs16, Glcci1,
Glt1d1, Gm12397, Gm20775, GM21958, Gpd2, Gpr142, Gprasp1, Gprasp2, Gstm1, H2ac7, H3c4, Hapln1, Hcn3, Hhex, Higd1a, Hmgcr, Hrh3, Hsf1, Hsp90aa1, Hspa1b, Hspa4l, Hspa8, Hspb1, Hspb8, Hsph1,
Il1r1, Ints1, Irf2bp2, Irx2, Itga10, Itgad, Jade3, Jam2, Jup, Kalrn, Kctd12, Kmt5a, Ldlr, Lmnb2, Lpin2, Sap25, Lrp1, Ltbp1, Ltbp2, Mamld1, Map3k3, Mdn1, Mib2, Mrtfa, Mtss2,
Mycbpap, Naa16, Nacad, Necab2, Neurl1a, Neurl4, Niban3, Nphp4, Nptx1, Nr4a1, Nrxn1, Nuak1, Oaf, Olfm2, P4ha1, Pcdh15, Pcgf2, Pcsk9, Pcyt2, Pdxk, Pdzd7, Peg3, Per1, Pex6, Pfkfb2,
Piga, Pim2, Pip5k1c, Pitpnm2, Pitpnm3, Plcxd2, Plk-ps1, Plxna3, Pnpla6, Polg2, Ppp1r13l, Ppp1r3f, Ppp4r4, Prkab2, Pkd1, Ptpn13, Ptprt, Pwwp3b, Pygo2, Rasd1, Rasd2, Rasgrf2, Rbm10, Rbm14, Reln,
Rexo1, Rfx1, Rprml, Rspo4, Rusc2, Cabp1, Saxo6, Scai, Scd1, Scd2, Sepsecs, Sik2, Sik3, Sipa1l2, Sirt7, Slc11a2, Slc25a38, Slc30a8, Slc4a3, Slc5a3, Slc68a1, Snph, Sox13, Spon2, Sptbn4,
Srebf1, St3gal1, Stip1, Syt2, Szt2, Tbccd1, Tcim, Tenm2, Tent5a, Terf2, Tmed8, Tmem132a, Tmem145, Tmem179, Tmem229b, Tmem86b, Tmod1, Tnfrsf22, Tnr, Tox, Tra2a, Trak1, Trim9, Tshz3, Ttr,
Txlna, Ubr4, Unc79, Usp29, Usp31, Utp20, Vipr1, Vsnl1, Vwde, Whrn, Xab2, Xntrpc, Zbed6, Zc3h3, Zcchc2, Zfhx3, Zfp236, Zfp276, Zfp598, Zfp703, Zfp872, Zim1, Zmym1, Znrd2, Znrf1

Down-regulated or lower (249):
Acvr1c, B4galt1, Gcsh, Tph2, Nuf2, A630076J17Rik, Serinc5, Zfp367, Myc, Chgb, Grem2, Mcm6, Mki67, Gatm, Foxm1, Prc1, Slc18a1, Ggact, Uhrf1, Id4, Tcf19, Kdm5d, Rad51ap1, Cip2a, Palld,
Fmo1, Ca8, Chrd, Cdc6, Gcdh, Nucb2, Atp8a1, Svil, Neb, Akt1, Melk, Cpxm2, Kifc1, Lsm6, Rps6ka5, Slc10a4-ps, Mctp1, 9430069I07Rik, Lonrf3, Ccnf, Krtap13-1, Acss2, Slc6a8, Espl1, Top2a,
Cytip, Wipi1, Bub1, Gpa33, Dnajb3, Itk, Ano5, Rcbtb2, Ifngr2, B3galt5, Kif4, Washc5, Ogdhl, Disp2, Trac, Rrm2, Cldn23, Nusap1, Tmem40, Esyt1, Dct, Pecr, Nalf1, Lrrn2, Pole,
Aldh9a1, Penk, Cdca3, Slc40a1, Knl1, Pdk2, Cdh7, Dipk1a, Cish, Clspn, Enpp2, R3hcc1, Itga6, Mcm10, Ism2, Fabp5, Fam111a, Rnf150, Chaf1a, Ckap2, Hells, Il13ra1, Derl3, Diaph3, Gbp8,
Mcm2, Esco2, Tnfrsf11b, Iqgap3, Slc50a1, Rnf180, Kirrel3, Rbmx2, Brca1, Lactbl1, Csrp1, Cdca2, Enox1, Sae1, Slc2a13, Hsd3b7, Ttll5, Fbxw24, Prok1, Kif11, Gins2, Nol4l, Anln, Large2, Nek2,
Pbk, Commd7, Bmp1, Pamr1, Hcn1, Cenpf, Fhit, B3galnt1, Parn, Sema4a, Cldn8, Arhgap28, Arhgap11a, Tpx2, Slc31a1, Kcnk10, Dnmt3b, Ikzf4, Slc39a11, Rasgrp1, Rab3d, Cdca5, Fads1, Dpys, Dnah8,
Fignl1, Krtap13-22, Cdk1, Igfals, Slc9a9, Lrp8, Txnrd2, Amigo2, Ncapd2, Cradd, E2f8, Edem1, Plcz1, Gbp6, Spc24, Syce2, Lrrc55, Hhipl1, Fgl2, Rph3a, Epb41l4a, Gpr26, Fkbp11, Malrd1, Wdr86,
Lrrtm2, Rsph9, Aurkb, Sapcd2, Fbxw25, Igfbp5, Cdkn2c, Birc5, Ehhadh, Gas2, Rtkn2, Armcx4, Ergic2, Tph1, Spag5, E2f1, Mturn, Maged2, Csf1, Pstpip2, Kl, Ncapg2, Ca15, Chmp7, Hopx,
Hmgn2, Cspg5, Dhcr7, Fancd2, Col22a1, Pycr1, Gabbr2, Ctxn1, Socs2, Crispld2, Ncapg, Ccna2, Scn9a, Casp3, Hmmr, Kntc1, Mcm5, Knstrn, Hsbp1, Exo5, Rnf182, Znrf2, Gadd45a, Ivd, Gnb1l,
Cym, Acte1, Pde7b, Sftpd, Tmem255a, Zfp92, Aass, Aqp4, Ckap2l, Rad51, Ffar2, Asf1b, Tipin, Fmo2, Nupr1, Atad2, Cpt1a, Trpm1, Stmn1, Matn2, Syt10, Mcm3, Dtl, Ovol2
